# CTNNAL1

Organism: Homo sapiens
Source: CM4AI KOLF21J CRISPRi Gene Perturbation Atlas, Harmonizome

Up-regulated genes (196):
ABCA4 ABCA6 ACSM4 ACVRL1 ADSS2 AKAP8 ALDH16A1 ALPG ANKRD45 ANXA10 AQP1 ARHGAP28 ASB4 ATP13A4 AVPR1B AWAT1 B3GNT6 B9D2 BANF2 BFSP2 C2orf66 CAMK2B CASQ2 CCDC190 CCDC71
CCDC83 CD48 CHAT CIMIP4 CIST1 CLASP2 CLEC18B COX6A2 COXFA4L2 CSNK1E CYP1A1 CYP2A13 CYSLTR1 DAZL DNAJC11 DNASE2B ECM1 EPOP ERN1 ERVW-1 ESPNL EXOC6B EXTL3 FAM228A FGF18
FNDC8 FOXP3 FUT6 GALP GBE1 GCC2 GFI1B GFRAL GPR75 GRIA4 H4C8 HAVCR1 HBG1 HCRTR2 HEPHL1 HORMAD1 IL12A IL17B IL17REL IL1B IL22RA1 IL22RA2 INSYN1 ISL2 ISX
ITGA1 ITGAE ITM2C KCNK2 KIF12 KIFC3 KLF17 KLF4 KLHL34 KLHL6 KRT13 LCN12 LEF1 LGALS14 LITAFD LMX1B LRIT3 LST1 LVRN LY6G6D LY6K LYZL4 MAMDC4 MAMLD1 MAVS
MBTPS2 MFAP5 MINAR2 MIOX MR1 MRFAP1L1 MRPS21 MS4A4E NAA11 NBPF9 NDUFAF2 NEUROD4 NHLRC1 NKIRAS1 NPNT NYAP2 OAS1 OC90 OCLN ODAPH OIT3 OLIG3 OR52N5 OR52P1 OR8D4
OTP P2RX1 P2RY6 PARP3 PCDHGC5 PDCL2 PDYN PITPNM3 PMIS2 PNLDC1 PODN PRAM1 PRKCH PRR35 RBBP8NL RHOJ RNASE6 RNF17 S100A11 S100G S100Z SELENOH SERPINB2 SFTPB SGCA
SHOX2 SLC22A6 SLC2A13 SLC36A2 SLC9C2 SLCO6A1 SLFN14 SLITRK2 SMCO3 SMIM17 SMLR1 SMTN SMYD1 SP7 SPAM1 SPINK9 SPMIP10 SPMIP11 STAP1 STMND1 STRIT1 SULT6B1 SYT15 TAS2R13 TBC1D28
TBC1D3 TCEA3 TEKT5 TELO2 TGIF2 THEM5 TKTL1 TMEM121 TRADD UCHL5 UCP1 ULBP1 UMPS USP24 VCX3B VTCN1 WFDC6 ZNF248 ZNF284 ZNF511 ZSWIM1
